Aconitine-0.9 mg/kg in CMC-Rat-Heart-3d
Rattus norvegicus, Enrichr library DrugMatrix

Set type: genes differentially expressed in rat or human cells and tissues after a compound
Resource: https://ntp.niehs.nih.gov/drugmatrix/

Up-regulated or higher (302):
Vegfa, Etf1, Hspb8, Psmd2, Grpel1, Chchd3, Ddx1, Gyg1, Kat2b, Lzts2, Srsf5, Galnt2, Sumo3, Akt2, Tbca, Ucp2, Mrpl17, Mrpl42, Pdlim4, Inhbe, Camk1, Fam111a, Tatdn2, Nek7, Tln1,
Gstp1, Ttc19, Popdc2, Tgm2, Kmt2b, Obscn, Psmc4, Dhrs7c, Apoe, Tmem50a, Cd36, Psmb3, Med1, Ldhb, Psmd3, Slc12a7, Tpm1, Tspan12, LOC100910973, Vegfb, Sh2b1, Slain2, Carhsp1, Cryab, Ankrd9,
Ramp2, Tmem256, Cd74, Pde4b, Wbp2, Clu, Acta1, Icam2, C19h1orf198, Pmp22, Rps10, Nme2, Pabir1, Copz2, Jtb, Ywhah, Trappc6a, Psmd11, Acat1, Tmed2, Tfg, Timm23, Klc1, Rbm10, Wdr45,
Kdelr1, Mrpl53, Ckm, Hspe1, Acads, Camta2, Atp6v1f, H1f0, Abcf1, Anxa1, Gipc2, Rab11a, Dcph1, Atp5po, Dkk3, Eif5, Pmpca, C1h19orf81, Rps17, Ccng1, Tnnt2, Naxe, Psme1, Tpt1, Ndufs7,
Retsat, Npm1, Gdi2, S100a4, Fmc1, Bckdhb, Nit2, Rab3a, Tnni3, Mlycd, Fh, Swi5, Bnip1, Ctbp1, Cep85, Atp5mc2, Trim28, Acsl1, Pkp2, Htra3, Tmed7, Csrp1, Ppif, Rab29, Pttg1ip,
Bsg, Acox1, Decr1, Lrp1, Unc119, Ccl5, Golga4, Anxa5, Npy, Sltm, Schip1, Gclm, Vdac2, Adora3, Use1, Glod5, Dapk1, Rps3a, Bola1, RT1-Da, Atp5f1a, Slc25a3, Pdlim1, RGD1561181, Dnajb9,
Hipk2, Cuta, Smtn, Uqcc2, Sgta, Me3, Lmcd1, Akr1a1, Chkb, Ppa1, Timcc, Lamp1, Prdx1, Rmi1, Rrad, Dsp, Slc6a8, Hadh, Cops9, Smad5, Slc25a20, Bag1, Adprhl1, Coq3, Tob2,
Dnaja2, Csrp3, Guk1, Stau1, Coq10a, Gypc, Pacsin3, Ldha, Stx4, Egln1, Bnip2, Ahcy, Sln, Bri3, Ap2m1, Ppp2r1b, Akr1b1, Dohh, Mybpc3, Mmp2, Qki, Txndc15, Tmod1, Eif2s2, Hddc3,
Ndufa10l1, Aqp7, RGD1564906, Vps25, Wipf1, Fth1, Ppp3r1, Ltap1, Trim35, Cmc1, Alas1, Pgm1, Macrod1, Cd63, Hrc, Slc16a1, Arf5, Pde4dip, Sptbn1, Cox17, Echdc2, Ccn2, Trak2, Cpt1b, Idh3g,
Cisd3, Cpt2, Capg, Gadd45a, Mfn1, Psmc1, Cyb5b, Prdx2, Pccb, Acadm, Ndrg4, Cdk19, Psma6, Copb2, Ypel3, Ppp1cb, Pmm2, Eif2s1, Sgcb, Psma4, Dek, Cox5a, Plpp7, Retreg1, Rps11,
Ppp1cc, Scn1b, Smim7, Ube2b, Fbxw5, Rps6, Pitpnb, Ndufaf8, Nop53, Penk, Hadhb, Nr1h2, Psme2, Man1c1, Cavin3, Nae1, Atp5mf, Lamtor1, Herpud1, St3gal5, Pecr, Zfand6, Lcp1, Gpx3, Nudt3,
Mfge8, Thbs4, Selenow, Khdc4, Tpd52l1, Pnpla2, Sft2d1, Chd7, Rnase4, Tmem82, Acaa2, Phldb1, Asic3, Tmem38a, Bhlhe41, Septin2, Mdh2, Pdk1, Hmga2, Abi3bp, Eef2, Nudt4, Smpd1, Furin, Slc4a1ap,
Trim72, Psmd5

Down-regulated or lower (297):
Abhd14b, Acadl, Acadvl, Acot13, Acta2, Actn2, Actr10, Adam15, Adamts1, Adprs, Agl, Agrn, Ahdc1, Alas2, Aldh6a1, Alkbh3, Amfr, Amhr2, Ankrd13c, Ap1s2, Apbb2, Apln, Apoo, Arf4, Arid2,
Arl2bp, Atp1b1, Atp2b1, Atp5f1c, Atp5mc3, Atp5pb, Baat, Bag3, Banf1, Bcas2, Bckdk, Bfar, Bmal1, Bola3, Bpnt1, Btbd1, Btf3, Btg2, Bzw2, Ca14, Cav1, Cavin1, Cavin2, Ccdc167, Cdkn1a,
Cfap20, Cggbp1, Chmp5, Chst10, Churc1, Ciao2b, Cidea, Cisd1, Clpx, Coa5, Col4a5, Cops4, Copz1, Coq9, Cox10, Cox7b, Cox8b, Cs, Csde1, Cul3, Cyp51, Dab2ip, Dcn, Ddi2, Ddx27,
Dhrs11, Dlat, Dnajc15, Dnpep, Doc2g, Dock9, Dus1l, Dusp3, Dync1i2, Dync1li2, Dynll1, Dynlt3, Efr3a, Eif4a1, Eln, Emc6, Ephx2, Fabp4, Fam162a, Fbxo9, Fcf1, Fhl1, Flna, Fos, G3bp2,
Gabarap, Gask1b, Gja1, Glul, Gtf2h5, Hbs1l, Hcfc1r1, Hibadh, Hmgn3, Hnrnpa1, Hnrnpk, Hprt1, Hsbp1, Hspa8, Hspb6, Hspb7, Ibsp, Igfbp5, Immt, Irf2bpl, Irf9, Itgb1, Kank1, Kgd4, Pnp,
Lage3, Ldhal1, Lgals3bp, Lmod2, LOC100125365, LOC100910558, LOC685548, LOC690109, Lrpprc, Lsm14a, Ltbp4, Mavs, Mdh1, Mgat3, Mgp, Miga2, Mlip, Mpc1, Mrfap1, Mrpl10, Mrpl16, Mrpl30, Mrpl45, Mrps5, Mrps7,
Mtch2, Mtmr2, Mtx2, Mxd4, Myadm, Myh11, Myl3, Napa, Ndufa3, Ndufb10, Ndufb11, Ndufb5, Ndufb8, Ndufv2, Nedd8, Nfib, Cbfb, Nid2, Nlgn2, Nme1, Nnt, Npc2, Nptxr, Nrep, Ntmt1,
Ola1, Osbpl9, Ostf1, Pacc1, Pan3, Papss1, Paqr6, Paxx, Pcbp1, Pcmtd2, Pcolce, Pecam1, Pfdn1, Pgam1, Pgk1, Pgm2, Pitrm1, Pkig, Pklr, Plekha1, Plin3, Pln, Pmvk, Pnrc2, Ppfibp1,
Ppp1r14c, Ppp1r3c, Ppp2ca, Ppp2cb, Prc1, Prkar2a, Prph, Prr5l, Psmb7, Psme4, Ptgr2, Pts, Pyroxd2, Rab6a, Ran, Rangrf, Rbbp6, Rbbp7, Rbis, Rcan2, Rere, Rnf10, Rnf7, Rnpep, Rock2,
Rpl10a, Rpl12, Rpl23, Rpl39, Rpl6, Rps19, Rps20, Rps8, Rpsa, Rtl8a, Rtn2, Rxrg, S100a16, Sar1b, Sdcbp, Sdhb, Sdhd, Sec11c, Sert1, Sf3b2, Sirt5, Slc38a2, Smap2, Snapin, Snx3,
Son, Sorbs1, Sparc, Srsf3, Stmn1, Suclg1, Sulf2, Dst, Sypl1, Tagln, Tagln2, Tcea3, Tcf4, Tcp1, Tcp11l2, Tgoln2, Thada, Timm10, Timm44, Tjp1, Tmcc2, Tmem11, Tmem147, Tmem14c, Tmem204,
Tmpo, Tns1, Top1, Trex1, Tsen34, Tspan3, Tubb4b, Txn1, Txnip, Uba2, Ubl3, Uqcrh, Vdac3, Vim, Wdr13, Wsb2, Ybx1, Ybx3, Ywhae, Zbtb7a, Zeb1, Zfp330
